CPC013 A549 24H-s1107-10.0
Homo sapiens, Enrichr library LINCS L1000 Chem Pert

Set type: genes differentially expressed after treatment with a drug or compound
Resource: https://clue.io/

Up-regulated or higher (75):
EI24 ABCA6 PLPBP XPNPEP2 GZMK HLA-DRA ACKR4 MKNK1 URI1 RASGRF1 CCHCR1 CD81 RAD50 ATG9A ASCL1 ATP2B1 CASKIN2 ETF1 DPY19L4 ASB4 CLN3 LINC01565 ALDH9A1 DYRK1B EHMT1
CASP6 FRS2 DDB2 CNNM3 CD4 CREB3L1 DDIT4 GAR1 IFNA2 POLR3G IDH2 ABHD2 CCL5 LHCGR APMAP CLEC1B PIN1 NPM1 ASPN ANKRD12 DGCR6L ARL4A INPP5K CFLAR TMEM230
NOC2L CD163 CEP83 ARPC2 PNP CD40 ABCA5 FPGS GNAO1 PROS1 FBXO24 AOX1 HDC AP3S2 ALDH4A1 EP300 CDC14B CSNK2A1 BMP7 CGGBP1 TP53 ALDOA ACTG1 PPP2R5D ERG28

Down-regulated or lower (35):
ABCC6, ABCC8, ADARB1, ADGRE3, ARL1, ARMC9, ASNS, ASS1, ATP6V1D, AURKA, CDH18, CHAF1B, CNGB3, COL8A2, DEGS1, DUSP3, EGF, EIF4EBP1, EPHB2, EPS8, FOLH1, GUCY1A2, HEATR1, IGFALS, KIFBP,
L1TD1, MAN2B1, MVB12B, NPBWR2, PAFAH1B3, PLEKHH3, PMP22, STAT5B, TAFAZZIN, TIMM9
